Organism: Homo sapiens
Source: Enrichr library LINCS L1000 CRISPR KO Consensus Sigs
Set type: genes differentially expressed after knockdown, knockout, mutation or overexpression of the named gene
Resource: https://maayanlab.cloud/sigcom-lincs/#/Download

Up-regulated or higher (239):
TRIP6, SERPINB1, RPP40, IFRD2, FST, TFRC, POPDC3, CHI3L2, RALB, ADM, CREM, BPHL, IRX5, FMO4, ZIC1, ETHE1, SDHAF1, DHRS9, SLN, PLIN3, ICAM3, AP1S2, GAS1, IMPDH2, SLPI,
HAX1, LY96, SLC5A6, LMCD1, FCGBP, GPR183, OPTN, RAP1B, CYP1B1, TREM1, SRC, EIF2S2, HERC5, MRPL17, MED6, SERPINA3, PECR, CA12, GPC4, ARL4C, GPX1, ADAMTS5, HDAC9, TF, COG7,
MGMT, ATP6V1F, SOX9, PITX1, BAMBI, LAGE3, NSA2, EMX2, TMEM140, SMCO4, TP53I3, NQO1, COX7A2L, PPBP, RGS10, LMAN2L, ALOX5AP, UBE2L6, CAPG, DIPK1A, UBE2NL, UBFD1, SAMSN1, IFITM2, GSTO1,
S100A9, ASS1, IFIT3, MAL, PDZK1IP1, ETFB, PPP1R15A, FXYD5, ATF4, CX3CR1, P4HA1, OXA1L, ARMCX2, COMMD9, IGLL1, CEBPG, LCMT1, GYPC, CREB3L1, PLAUR, CYBRD1, PADI2, PEG10, ACOX2, LCN2,
GABRP, LOX, RTN2, KYNU, SLC2A10, LAPTM5, SIX2, PEG3, ROBO1, NAT1, RPA2, TPM2, CXCL8, AP1S1, COX15, FABP5, IPO13, LTF, PI3, PRKCQ, HACD1, TMOD1, ASB13, AK4, EVI2A,
STAC, BCL2A1, CXCL5, PTX3, BLVRB, SLC29A3, RCN1, CFB, CHL1, EYA2, IFRD1, LAT2, LGALS3BP, ATP5F1C, CNN1, DDIT3, SIRT5, MICU1, RSL1D1, SGCE, ZNF277, UCHL1, TRIM16, MRPS18A, STYXL1,
NEU1, MAFF, SERPINB8, PLAC8, WDR41, EIF3H, ACP1, CCNG1, ISG20, IFIT1, EYA4, MUC16, PHACTR1, DOK5, MRPS16, EIF4EBP1, HMGCL, IGBP1, HTRA1, DNTT, SERPINB2, CDCA4, SLC4A4, VNN1, ATF3,
SSBP2, LITAF, PLGRKT, GDI2, VAPB, TPM4, MYBPC1, CDKN1A, CSTA, MCTP1, ADGRE1, RPL36, DEPP1, CD86, TCL1A, PITPNC1, RGS1, CHAC1, IFI44L, TIMM22, NREP, YPEL5, CLDN10, EFEMP1, KLF12,
CEMIP, IL15, CCL20, IL2RG, IFI44, CRIPT, ZDHHC6, DEFB1, SH3BGR, LSP1, RGS20, HSPA1A, OLFML3, IFT20, MUC5AC, LYRM4, BBOX1, S100A7, IER3, DPH5, RCAN1, SELL, ABLIM1, TUBB2A, EIF5A,
ADA, HSPA2, ANXA1, RRAGD, CLTB, SAT1, TARBP1, NRIP3, GOT1, CRABP2, TNFSF4, PLP1, GPRC5A, CALB1

Down-regulated or lower (245):
LGR5, PTPN13, SLC39A6, DPYSL3, ACKR1, SUB1, LY75, PAXIP1, TSC2, MAOA, MAGEA4, C4BPA, UGT2B17, SOCS1, RPS6KA5, COL15A1, SELENOP, TAGLN, APOLD1, CST3, TBX3, SPARCL1, CEP350, HNRNPA3, SLIT2,
ADGRF5, EML3, NINL, PHACTR2, GUSB, LAMA5, DESI2, SYNGR3, CEACAM5, KANK2, SNX1, TSPAN5, PLTP, NID1, ZNF12, SQLE, TFPI, EIF4G1, GNAS, PLPP1, CCL21, CES3, ACSL5, PTCH1, EXPH5,
PRDX2, VPS13C, DLC1, ARHGAP29, LPCAT1, TCF4, TNS3, NAA15, MAN2A1, ABCC5, FUBP1, HOXC6, RNF38, TXLNA, YES1, SMARCC2, OSBPL10, C1R, SIDT2, ZCCHC14, HEPH, MAN2C1, SNRNP200, BRD4, RASA4,
CCDC92, CACNA2D2, SLC26A2, SFTPB, NOTCH2NLA, HOPX, ITPR3, NPTN, INSIG1, SLC20A1, VCP, KIAA0232, ID1, LGR4, CD40, DNMT1, DDAH1, PRKDC, FGFR1, PRKCB, CFD, NBPF10, BTBD3, PNISR, MPZL2,
SLC29A1, SDF4, GREM1, FAM169A, DUSP5, RBPMS, CHRDL1, CCL19, MED14, SLC30A1, TRMT11, ARHGEF40, IMPA2, NFE2L3, KLF13, CAV1, JAG1, PNN, ADH1B, UFL1, ANKRD11, CCN1, CPB1, ADIRF, CLCA2,
NFATC3, FILIP1L, TARDBP, DMBT1, NOTCH2, F13A1, NDC80, PRKCZ, MAEA, AGR2, PILRB, CFTR, PAPSS1, FAM3C, GOLIM4, GOLGA8A, ATP1B3, TENT4A, SLC37A4, FRZB, CPT1A, LY6E, SLBP, ITGA6, GSTA1,
TFF3, NCOR2, CREBZF, TBL1X, SLC19A2, IGF2BP3, SRRM2, RAPGEF5, CLEC3B, MTCL1, PAFAH1B1, EIF3B, ALDH1A1, TPSAB1, DOCK9, ZMIZ1, MFHAS1, SEC14L1, FABP1, MYH11, AREG, RBM26, USP22, DNAJA3, TRIO,
UGT2B15, RPS4Y1, HBB, TGOLN2, FGFR3, FBLN2, TIMP1, ATP1B1, DCPH1, PCSK5, RUFY3, PDIA4, MAP7, CD163, THAP12, TMX4, RGS5, COL6A2, TPSB2, EZR, LRP8, CHD4, RNF6, AKAP8, USP7,
NFIB, COL14A1, SLCO4A1, CCND2, PRSS3, MAGEA3, TSPAN13, SFTPA2, CCND1, GNA11, TIMP3, SFTPD, TP63, CEACAM6, FADS2, KDM5D, PCDH17, MERTK, PLCB3, PDPK1, PPP3CA, PPFIA1, MET, ZBTB20, ELAC2,
ACADVL, PCMTD2, MYO6, ANO1, ACAD8, AQP1, ISLR, ACTN4, CHN1, FGF13, CDS1, EDRF1, FABP4, VWF, COL4A3, ELANE, OLFM1, LUC7L3, TMT1A, APLP2

Gene set: KLRC2
